# Rna-Seq Treated Recombinant Cd52-Fc GSE163123 1

Organism: Homo sapiens
Source: Enrichr library RNAseq Automatic GEO Signatures Human
Set type: genes differentially expressed between conditions of a GEO RNA-seq study

Up-regulated or higher (250):
UTP11, XPOT, IL21R, SH2D5, NIPAL4, ZNF202, TFAP4, TRMT61A, GEM, NETO1, MYO1E, WDR91, DDX51, DCAF13, RRP7A, RRS1, UBE2G2, SRSF2, POLR1C, SRSF6, HIC1, NOL10, CREM, NOMO1, FEN1,
GART, PELP1, SIAH2, POLB, B4GALT2, KLK1, DCAF4, NOP2, TNS3, MYC, POLR1A, BTBD1, PNO1, EBNA1BP2, RPP25, TWNK, BCL2A1, UTP14A, ZNF165, TSR1, UAP1L1, DKC1, SPHK1, LONP1, SYNJ2,
GFOD1, PRDX4, ADCY3, TTYH2, CPNE3, GNL2, RP11-465B22.3, BZW2, REPS1, RRP1, RBBP8, ME2, BACE2, AKAP1, ABCE1, MTHFD1L, RRAD, PAG1, PPAT, ATP1B3, NBL1, BOP1, UCK2, IDI1, TRAF1,
NFKB1, SLC5A6, OAS1, NOP14, GPAT4, NR1D1, CAMKK2, NOL6, UBAP2, NLN, SRPRB, RPF2, NOLC1, GAR1, WSB1, PUS1, SPRY2, PCDH9, MAT2A, FTSJ1, JARID2, CCDC86, AATF, DARS1, RHOBTB3,
PLEKHA7, NCLN, LPIN1, TNFRSF1B, LYAR, WNT16, NABP1, PUM3, IRF4, IRAK1, LITAF, UPP1, GZF1, SUGT1, PEA15, SLC35F2, AEN, GSPT1, TBL3, NARS2, DPH2, BLVRB, ZDHHC9, SLC43A3, ZNF263,
GLA, WDR46, NOP58, IRAG2, CHSY1, CTPS1, BEND3, DHCR7, CYSTM1, WDR12, GPD1L, VARS1, ATF4, FASTKD4, FGFR1, ZNF146, BCAT1, LY9, TMEM201, MICAL1, CLUH, SNX9, C19orf48P, SLC25A19, TUBA1C,
ZRANB2, CETP, CD58, NLGN4X, NCS1, CD244, DUSP4, PXDC1, PFKP, GTPBP4, SLC9B2, SLC7A1, HOMER1, MTSS1, LSS, EIF4E, COA7, CFLAR, BYSL, ATAD3A, PMM2, SMG5, SH2D2A, PPAN, DOK3,
HK2, SRSF7, NOP56, KHDRBS3, CHST7, SERPINE2, MIMS1, NRROS, NETO2, SLC16A1, SLC39A14, BPNT2, PUS7, DDX21, NEDD4L, ZNG1A, NOC2L, TRAP1, UBASH3B, ZSCAN12P1, RIOX2, TRIB3, WDR43, SLC7A5, UTP4,
GNL3, YBX3, STX4, B3GNT7, DDX10, RIN3, EIF4A1, DDX31, OAS3, PA2G4, PER2, IARS1, TIMM23B, SEH1L, NSMF, CD72, ITGB3, SLAMF7, MYBBP1A, IPO4, RAB20, RBM19, BCAR3, NSMAF, WDR3,
CKS2, STUM, JOSD1, GPATCH4, ABHD6, CLCN7, CD22, TTYH3, SYNCRIP, CELSR3, TTLL12, CILP2, SLC29A1, PHACTR1, AMD1, NPTX1, YTHDF2, CDC42EP3, EIF3B, PTGER4, GTF2IRD1, PAICS, RRP12, DDX39A, PDIA5

Down-regulated or lower (250):
ABI3, ABTB1, ACAP1, ACSM3, ADA2, ADAM28, ADAM8, ADAMTS7, AFF2, ALDH2, ALOX5, AMPD3, ANP32E, ANTXR2, ANXA6, AP3B1, APOBEC3C, APOBEC3D, APOBEC3G, APOL3, ARHGAP24, ARHGEF10L, ARHGEF6, ARHGEF9, ARL15,
ARL6IP5, ARRDC2, ATOSA, ATP2A3, BANK1, BCAS4, BCL3, BCL6, BIN1, BLK, BMF, BTG2, C12orf42, CALCOCO1, CALM3, CAPN1, CAT, CBX7, CCDC69, CCND3, CD19, CD27, CD37, CD79A, CD79B,
CDK19, CERS4, CH17-262H11.1, CHMP7, CLEC5A, CLMB, CNN2, CNN3, CNR2, COBLL1, COL9A3, CORO1B, CRTAP, CTSH, CYBB, DAPP1, DCK, DDR1, DEF6, DGKA, DHTKD1, DMD, ECI2, EHD3, ELL3,
EMB, EPHB6, ETV6, EVI2B, FAM111B, FAM43A, FAM53B, FCGR2B, FCRL2, FCRLA, FGD3, FLOT2, FMNL3, FUT8, GNB5, GPR155, GPSM3, GRAP, GRHPR, GRK2, GSTP1, GTF2IP4, HCK, HDAC1, HHEX,
HIGD2A, HIP1R, HSD17B11, HSH2D, IGHA1, IGHD, IGHG2, IGHG3, IGHM, IGHV1-18, IGHV1-24, IGHV1-3, IGHV1-46, IGHV1-69-2, IGHV2-5, IGHV3-11, IGHV3-15, IGHV3-21, IGHV3-23, IGHV3-30, IGHV3-33, IGHV3-48, IGHV3-7, IGHV3-73, IGHV4-34,
IGHV4-39, IGHV4-59, IGHV5-51, IGLC2, IGLC3, IGLV1-40, IGLV1-44, IGLV1-47, IGLV1-51, IGLV2-11, IL10RA, IL13RA1, INPP5D, IQSEC1, IRAK2, ITGAL, KIAA0040, KLHL14, LLGL1, LMBRD1, LSP1, LTB, MAP4K2, MAPK3, MARCHF1,
MARCKS, MCCC1, MCM5, MKNK2, MOB3A, NCAPD2, NCF1, NCF1B, NCF1C, NCKAP1L, NMT2, NUAK2, NUB1, NUMB, ORMDL3, OSBPL10, OSTF1, PACS1, PASK, PBXIP1, PDE3B, PDK2, PHKB, PIK3CD, PIM2,
PKP4, PLAC8, PLCG2, POLR3GL, PPM1K, PRDM8, PRKACA, PRKACB, PTPN18, PTPRCAP, QARS, RAB13, RASGRF1, RASGRP2, RCSD1, RFFL, RIPOR1, RIPOR2, RNASE6, RNPEP, S1PR1, SELL, SEMA4B, SERTAD3, SGCE,
SH2D3C, SH3TC1, SIGLEC10, SLC2A5, SLC35E2B, SMIM14, SNAP23, SNX10, SNX15, SNX2, SNX20, SP140, ST3GAL2, ST6GALNAC4, ST6GALNAC6, STAP1, STIM1, STIM2, STK17A, STK38, STX7, SYK, SYTL1, TBC1D10A, TBC1D10C,
TBC1D22A, TBC1D9, TBL1X, TCL1A, TEAD2, TGFBR2, THEMIS2, TLE5, TLR10, TMEM219, TMT1A, TPK1, TRANK1, TRIM5, TSC22D1, UCP2, USF1, USP21, USP28, UTRN, VOPP1, YPEL3, ZDHHC14, ZFP36L2, ZNF821

Study: GSE163123
